Organism: Homo sapiens
Source: Enrichr library LINCS L1000 Chem Pert
Set type: genes differentially expressed after treatment with a drug or compound
Resource: https://clue.io/

Up-regulated or higher (53):
- ADCY2 (adenylate cyclase 2)
- AKR1A1 (aldo-keto reductase family 1 member A1)
- ALDOB (aldolase, fructose-bisphosphate B)
- AMDHD2 (amidohydrolase domain containing 2)
- ARL4C (ARF like GTPase 4C)
- ASGR2 (asialoglycoprotein receptor 2)
- BAX (BCL2 associated X, apoptosis regulator)
- BSPRY (B-box and SPRY domain containing)
- CBL (Cbl proto-oncogene)
- CBR3 (carbonyl reductase 3)
- CCL18 (C-C motif chemokine ligand 18)
- CCL25 (C-C motif chemokine ligand 25)
- CCL5 (C-C motif chemokine ligand 5)
- CD40 (CD40 molecule)
- CDKN2A (cyclin dependent kinase inhibitor 2A)
- CENPC (centromere protein C)
- CEP85 (centrosomal protein 85)
- CEP97 (centrosomal protein 97)
- DHRS12 (dehydrogenase/reductase 12)
- DHRS2 (dehydrogenase/reductase 2)
- DICER1 (dicer 1, ribonuclease III)
- DNAJB5 (DnaJ heat shock protein family (Hsp40) member B5)
- DPT (dermatopontin)
- DPYD (dihydropyrimidine dehydrogenase)
- EHMT1 (euchromatic histone lysine methyltransferase 1)
- EI24 (EI24 autophagy associated transmembrane protein)
- EML3 (EMAP like 3)
- FAM184A (family with sequence similarity 184 member A)
- FBL (fibrillarin rRNA 2'-O-methyltransferase)
- GABRP (gamma-aminobutyric acid type A receptor subunit pi)
- GREM2 (gremlin 2, DAN family BMP antagonist)
- H3C11 (H3 clustered histone 11)
- HFE (homeostatic iron regulator)
- HSD17B11 (hydroxysteroid 17-beta dehydrogenase 11)
- HSP90B1 (heat shock protein 90 beta family member 1)
- HSPH1 (heat shock protein family H (Hsp110) member 1)
- MNAT1 (MNAT1 component of CDK activating kinase)
- MVB12B (multivesicular body subunit 12B)
- NAXD (NAD(P)HX dehydratase)
- NOP14-AS1 (NOP14 antisense RNA 1)
- NREP (neuronal regeneration related protein)
- PRB1 (proline rich protein BstNI subfamily 1)
- PTK2B (protein tyrosine kinase 2 beta)
- PVRIG (PVR related immunoglobulin domain containing)
- SOX4 (SRY-box transcription factor 4)
- SYNGR3 (synaptogyrin 3)
- ZNF586 (zinc finger protein 586)
- ZNF839 (zinc finger protein 839)
- ZNF862 (zinc finger protein 862)
- ZSCAN12 (zinc finger and SCAN domain containing 12)
- ZSCAN16 (zinc finger and SCAN domain containing 16)
- ZYX (zyxin)
- ZZEF1 (zinc finger ZZ-type and EF-hand domain containing 1)

Down-regulated or lower (25):
NOTCH2, PLPBP, TFCP2, DTNA, MTA1, PPFIBP2, MBD3, NEMP1, EIF5A, WASHC3, EPHX2, LSM14A, KAZN, ARHGAP32, ST8SIA3, HAVCR1, DYNC1LI2, CLCNKB, PTPRK, IL16, MAPKAPK2, RAB3GAP2, PPP1CA, MIIP, TNFRSF25

Set: CPC006 HEC108 6H-arachidonyl trifluoro-methyl ketone-80.0
